# RPS24 OE human GSE9951 sample 1585

Organism: Homo sapiens
Source: Enrichr library Gene Perturbations from GEO
Set type: genes differentially expressed after knockdown, knockout, mutation or overexpression of the named gene
Resource: http://www.ncbi.nlm.nih.gov/geo/

Up-regulated or higher (523):
GCH1, ZFP69, PODXL, THUMPD1, NSRP1, LINC01002, PPP1R15B, ZNF304, IL24, ZNF850, NT5E, EIF5B, NT5C3A, GPAT3, FLJ44896, KRIT1, STEAP1, CHD1, MIOS, BMS1, TRAPPC8, FKTN, MIGA1, ARL13B, IPO7,
ZNF670, MAP4K5, DDX18, CYP27C1, SPRED1, MEIS3P1, HNRNPA2B1, ZNF30, EXOC8, MAP4K3, ALDH1A3, ZNF37BP, SCG5, PPIL4, FBXO11, TOR1AIP1, LOC100510542, ELOVL7, EIF3A, SGK3, HSP90AA1, TRPC1, ZNF300, DNAJC25, BAZ1A,
HOOK1, NPHP3, RLF, PLAGL1, CMTR2, HSP90B1, CHSY1, SHCBP1, ATP8B1, SNAPC1, ZNF280C, SUSD5, CWC22, UGDH, CEMIP2, ABHD13, LOC100507345, BIRC6, SNX30, EAF1, MIR17HG, NRCAM, NFXL1, ADAT2, PDZD8,
HCFC2, TTC14, SLK, BIRC2, PTGR2, SNX16, ADAMTS1, ZNF432, PPAT, LY75, MAK16, IL1R2, NUS1P3, SERPINB2, PLAUR, RINT1, NEFH, RABGGTB, ZNF600, FAM177A1, CEP83, PAN3, TSR1, WDR47, PHF14,
TMEFF1, UBLCP1, MTM1, RGPD8, LOC100506076, DDX46, DDHD2, LRRC8C, EPM2AIP1, IL1RAP, SNHG3, RBMS1, LYAR, RSRP1, DDIAS, RAB11FIP2, ZBTB41, PDIK1L, ZC3H12C, UTP14C, ASNSD1, MOB1B, ZMYM1, TMEM200A, MIR646HG,
SUCO, RNF138, EIF1AX, GNL3, UBA5, HNRNPU, LEO1, RANBP2, DNAJA1, LRRC58, ZNF165, LOC100288693, NOC3L, PRPF38B, UAP1, SLC35A3, SEC62, HSDL1, IL6, GOLGA8A, CHSY3, GNL2, CDK17, FKBP14, LOC100507248,
ACSL3, KCNQ5, SMARCAD1, LOC100289049, GTF2H2, USP45, NR3C1, PPWD1, BZW1, ZDHHC6, EDEM3, NIP7, NOL8, SLC35G2, FOSL1, CEP170, HNRNPA1, ARL6, TMEM64, DMTF1, TRIP12, RPS24, RECQL, EPS15, INTS2,
WDR3, DFFB, RAPH1, PTGS2, LOC100506748, LOC285812, ZNF430, ATAD2, HS3ST2, DDX55, AMD1, DKK1, CDC6, TRAPPC6B, RRP15, C2orf69, PLAT, NDUFAF7, ATP2B1, DNAJC10, METTL4, ARHGAP12, CEBPZ, SERTAD2, FAM107B,
FOXD1, LINC00621, CXCL8, TIGD1, NOP58, GORAB, LOC100507455, ZC3H8, USP9Y, SH2D2A, NR4A2, LOC220729, ZNF227, PSMA3-AS1, DPY19L3, TMX3, MFSD8, CIPC, TMEM158, ZSCAN29, APPL1, AHCTF1, SOX9, BBS7, LYSMD3,
LOC338620, FGF2, KIF5B, EDNRA, ZFP69B, PTPN20, HSPH1, FST, SOWAHC, SLTM, CLDN12, NEAT1, DNAJB14, ZNF823, CRYBG3, DNAJB9, FLVCR1, GOLGA8H, CCL20, ZNF195, SERINC1, SACM1L, PKD2, CCT6A3P, LNPK,
N4BP2, MMP1, MTR, U2SURP, FERRY3, SLC12A2, SHPRH, ZNF700, FAR1, HACE1, ZUP1, DIS3, WDHD1, TOGARAM1, GREM1, CTR9, EOGT, SEC63, CLK1, RBM18, DDX21, DUSP4, NEK7, ITGA6, SLC19A2,
SNHG5, HS3ST3A1, KIAA1586, NABP1, FAM110C, LCOR, STARD4, SS18L1, B3GALNT1, WWP1, PRKXP1, HIVEP1, PTHLH, KDM7A, CCDC47, AGO2, LIN7C, RIMKLB, GMCL1, MNS1, GOLGA6L5P, PDCD5, DENND4A, CYP27B1, DCAF17,
CENPC, PCDH7, TMCC3, GEN1, CTSC, GLCE, RPS6KC1, MAN2A1, SPRTN, NPIPB5, MED4, TMA16, ANAPC4, GFPT1, USP24, HOMER1, ZNF112, PJA2, DAW1, ARL5B, GCNA, RIOK2, PAK1IP1, NUS1, CYP20A1,
NCR3LG1, NAA50, NCEH1, SACS, SLC30A9, SNHG1, MAP4K4, STK39, RAB21, GUF1, PIGA, AGPAT5, SHISA2, RANBP6, TAF1D, MSH2, KNTC1, ANKRD46, THAP9-AS1, SMN2, MED6, PTP4A1, ASCC3, SGMS2, ZNF23,
FAM13B, ZNF84, GOLGA8B, SNHG12, TRMT6, IFNE, ASAP2, ZNF791, MYO10, SPOPL, RGS2, ZNF623, MICU3, SLC25A32, LINC00537, ADAM1A, ITPRIP, FAM217B, DPY19L2P2, RC3H1, BMP2, CAB39, KLHL2, MACIR, RGMB,
CAPRIN2, EIF3J, KIF3B, KLHL42, PEAR1, MCM10, RAI14, KLHL15, LOC100506935, LOC100507486, HPSE, PNN, FAM221A, G0S2, TMEM192, EREG, ERI1, DLEU2, ZNF721, THOC2, LRP8, GK5, BCL2A1, CSGALNACT2, SRP54,
PLOD2, C7orf57, DNAJB11, ZNF260, PRPF3, HERC2P9, MTF2, MLKL, MBD4, ITGA2, AKAP12, SLC30A7, LOC283357, LRP12, FNBP1L, SPRY2, KBTBD8, OTUD6B, LAMB3, EIF5A2, NPTX1, ZBTB21, SLC33A1, GPBP1, TAF1A,
POLR3F, C6orf141, MALAT1, SPAG1, TMEM181, GTF2H2B, ODC1, PDS5A, IL13RA2, PPIP5K2, ANKRD13C, PTPRZ1, RIOK1, UPF2, SOCS5, ICE1, NET1, SYNCRIP, SMURF2, CXCL1, TRMT13, TNFAIP3, USP53, SNHG19, MPHOSPH10,
MSANTD2, CD274, PRPF39, LOC100289230, ZNF239, EPHA2, DNA2, ZNF542P, DNER, FAM20B, NUFIP2, ALMS1, CUL2, ZNF204P, DPP8, MIR100HG, TP53BP2, HYCC2, KIF3A, LIN28B, PIGW, ZNF468, NBPF10, LIG4, SPDL1,
CHUK, WDR75, HEATR5A, GSAP, LOC100287515, STK17A, NHS, CXCL3, TBCEL, BRIP1, STYK1, ALG10B, INSIG2, SCARNA15, ZNF485, FUBP1, DSN1, BTAF1, ZNF267, PUS7L, ZNF283, WDR20, KCTD9, HSPA5, HAUS6,
TFPI2, SPHK1, GLIPR1, ZNF268, MIR4453HG, KBTBD11, PALS2, ZHX1, MAP3K21, SDF2L1, CD55, ETNK1, ESF1, ZNG1F, PLA2G4A, CDC73, DUSP5, PUS7, ZNF680, SENP6, RPS6KA3, AGL, LOC153577

Down-regulated or lower (76):
- IGFBP3 (insulin like growth factor binding protein 3)
- LOC100507516
- RNPEP (arginyl aminopeptidase)
- NDUFA3 (NADH:ubiquinone oxidoreductase subunit A3)
- IFIT3 (interferon induced protein with tetratricopeptide repeats 3)
- GIMAP2 (GTPase, IMAP family member 2)
- ASS1 (argininosuccinate synthase 1)
- PCK2 (phosphoenolpyruvate carboxykinase 2, mitochondrial)
- ID3 (inhibitor of DNA binding 3)
- KRT15 (keratin 15)
- C14orf93 (chromosome 14 open reading frame 93)
- ZNF750 (zinc finger protein 750)
- TRIM22 (tripartite motif containing 22)
- CXCL10 (C-X-C motif chemokine ligand 10)
- KIF20A (kinesin family member 20A)
- SPRR1B (small proline rich protein 1B)
- PSRC1 (proline and serine rich coiled-coil 1)
- TRIM6 (tripartite motif containing 6)
- IFIT1 (interferon induced protein with tetratricopeptide repeats 1)
- RMI2 (RecQ mediated genome instability 2)
- ST6GALNAC2 (ST6 N-acetylgalactosaminide alpha-2,6-sialyltransferase 2)
- IFITM1 (interferon induced transmembrane protein 1)
- KRTDAP (keratinocyte differentiation associated protein)
- HADH (hydroxyacyl-CoA dehydrogenase)
- ACSS2 (acyl-CoA synthetase short chain family member 2)
- SNORA71B (small nucleolar RNA, H/ACA box 71B)
- LOC100508342
- MX2 (MX dynamin like GTPase 2)
- IRF9 (interferon regulatory factor 9)
- CMPK2 (cytidine/uridine monophosphate kinase 2)
- FXYD3 (FXYD domain containing ion transport regulator 3)
- PDZD11 (PDZ domain containing 11)
- IFI27 (interferon alpha inducible protein 27)
- MX1 (MX dynamin like GTPase 1)
- PTTG1 (PTTG1 regulator of sister chromatid separation, securin)
- NUPR1 (nuclear protein 1, transcriptional regulator)
- USP18 (ubiquitin specific peptidase 18)
- ORAI3 (ORAI calcium release-activated calcium modulator 3)
- H2AC6 (H2A clustered histone 6)
- IL20RB (interleukin 20 receptor subunit beta)
- LOC100288911
- TIPE1 (TNF alpha induced protein 8 like 1)
- DDB2 (damage specific DNA binding protein 2)
- GRAMD2A (GRAM domain containing 2A)
- EGR1 (early growth response 1)
- OASL (2'-5'-oligoadenylate synthetase like)
- OAS1 (2'-5'-oligoadenylate synthetase 1)
- MSRB1 (methionine sulfoxide reductase B1)
- PSMB9 (proteasome 20S subunit beta 9)
- GAL3ST4 (galactose-3-O-sulfotransferase 4)
- NYNRIN (NYN domain and retroviral integrase containing)
- UBE2V1 (ubiquitin conjugating enzyme E2 V1)
- HCAR3 (hydroxycarboxylic acid receptor 3)
- RAB7B (RAB7B, member RAS oncogene family)
- TUBA1A (tubulin alpha 1a)
- PHGDH (phosphoglycerate dehydrogenase)
- HSPB1 (heat shock protein family B (small) member 1)
- SPRR1A (small proline rich protein 1A)
- TP53TG1 (TP53 target 1)
- CYB561A3 (cytochrome b561 family member A3)
- TMEM187 (transmembrane protein 187)
- ADA (adenosine deaminase)
- CYP1A1 (cytochrome P450 family 1 subfamily A member 1)
- UBE2L6 (ubiquitin conjugating enzyme E2 L6)
- SFTA1P (surfactant associated 1, lncRNA)
- IFI44L (interferon induced protein 44 like)
- TENT5B (terminal nucleotidyltransferase 5B)
- AKIP1 (A-kinase interacting protein 1)
- IRF7 (interferon regulatory factor 7)
- ISG15 (ISG15 ubiquitin like modifier)
- NNMT (nicotinamide N-methyltransferase)
- EPSTI1 (epithelial stromal interaction 1)
- COX14 (cytochrome c oxidase assembly factor COX14)
- KRT16 (keratin 16)
- PTRHD1 (peptidyl-tRNA hydrolase domain containing 1)
- EPR1

Study: GSE9951
